# CRCGN014_HEPG2_24H:F22

Organism: Homo sapiens
Source: Harmonizome dataset Carcinogenome Chemical Perturbation Carcinogenicity Signatures
Set type: small molecule perturbation
Association: gene-small molecule perturbation associations by differential expression of gene following small molecule perturbation
Measurement: gene expression by L1000 assay

clotrimazole 20.56 um perturbation at 24 h in HEPG2 (Carcinogenome)

Increased expression (461):
KIFBP, RRS1, CNPY3, TIMP2, SHB, LRP10, LCN2, STX1A, CDPF1, INPP1, CIAO3, ARHGEF2, DDIT4, IGFBP3, KLHL21, ALAS1, FOSL1, GRB10, POLD4, TXNRD1, IL4R, MAPKAPK5, NPDC1, ZFP36, MICALL1,
GFPT1, SLC35F2, SLC35A3, MTHFD2, SQOR, IFNAR1, EGR1, EIF4EBP1, E2F2, TENT4A, MVP, SARS1, ADGRE5, FUT1, DYRK3, GADD45A, PDGFA, RFNG, CASC3, CYCS, NANOS3, DNMT3A, ARHGAP22, PPARG, PTK2,
YIPF3, SOX4, PIK3CA, DMTF1, TRIB1, DNAJB2, ACOT9, BZW2, CHIC2, TICAM1, PRR15L, MYC, GTF2E2, GPER1, BYSL, PTGS2, ITGA5, TESK1, YARS1, ZFAND1, NVL, CAMTA2, HLA-DRA, BIRC2, PTPRK,
CSNK1E, SPINT1, ATOSB, UNC13A, MAPK12, ABCC5, PPP1R13B, DFFA, H2BC21, PRKCQ, DIPK1A, GIPC1, PRDM8, PLA2G4A, NT5E, CD9, NFKBIE, TUBB6, CCL2, CRX, CEBPG, ZFP69B, RAB11FIP2, WNT1, SLC25A16,
MBTD1, LPGAT1, TFAP2A, SH3GLB1, PPARD, IGF2BP2, JOSD1, GPC1, PHLDA2, AARS1, SERPINE1, EPN2, GFOD1, STS, TERF2IP, ANGPTL4, PEX26, CHN1, FBXO28, TRAPPC6A, VPS37B, PAFAH2, NR1H2, ZBTB7C, SQSTM1,
ADGRG1, MBNL1, UPP1, TRIM13, PADI4, SOCS2, ZNF362, MRPS10, CYTH2, CLPX, MAFF, TOMM34, H2AC7, IL1B, PTPN12, VEGFA, LRIT1, BRSK2, CDC42EP3, SHC1, LARP6, SLC9A3, PSMD2, ATF4, PLP2,
EVI2A, BMP10, IER3, CCNA1, PLEKHB2, IBSP, ZNF124, NME8, RUSC2, FOXD1, CLIP4, NABP1, CYP20A1, CD52, SYNGAP1, ST8SIA2, TACR3, IL36R, RXFP3, DNAJC17, POU4F3, KCNK5, CASS4, CSF2RA, TRAPPC14,
SMAD3, ZNF33B, NOTCH1, GTPBP2, ATP11B, MAP1S, PHAF1, RTCA, RIOK3, NOL3, PLK3, DNAJB12, PTPN14, TIAM1, CAMK1D, DSG2, S1PR1, TNFRSF11A, STBD1, CHD1, MYH9, NPFFR1, CPTP, B3GNT3, HTRA1,
IL37, MOCS1, MAST2, TBCC, RAI14, MRPS18B, SMURF2, NECAB2, HSD3B2, PRMT8, SMIM40, KDM6B, H2AC6, VNN1, FZD1, MYCN, BIRC3, EXOSC5, NT5M, H1-5, ARFGEF1, RGS10, SUSD4, MAP7D1, KDM5A,
ADO, BTBD7, IMP4, MICAL2, ANKRD1, LIN37, CAMSAP2, KRT81, RIMBP2, IL7R, ZNF549, MYBL1, PPIE, CLEC5A, APLP1, JADE2, PLA2G2F, H2BC14, MEAK7, CFLAR, PCGF2, TXNL4B, YIPF4, SLC28A3, ANTKMT,
POU6F2, ELMO3, GARS1, PARP6, AP3B2, FSCN1, AOC1, FEZF2, SPSB1, STEAP1B, RAG2, CRYBA4, CERS6, ATP8B1, TSC22D3, IL23A, VEZT, ARAP3, GNL2, EIF5A2, TNIP1, MFNG, GRB7, EPS8, GRAP2,
CCNJ, ARL14, PRKG2, ZYX, GPN2, CDC42EP1, RASAL2, KIAA0319L, AHNAK2, CDK17, CCR6, RBM34, STX4, CD28, BTK, IL2, ESM1, RTN2, CTSD, AKAP5, TDRD12, SPAG9, NUDT2, MMP1, NRP2,
EN1, NEUROG1, NR5A1, P2RX3, PXDC1, RNF19A, PDE8A, ST8SIA3, ELMO1, H3-4, ZNF532, CIRSR, ASB8, ZNF394, ANXA1, SARM1, MRPS18C, IL4, TRIM8, P2RY10, AHDC1, IKBKE, CDC42BPA, ZNF155, TIMM50,
CDKL1, RHOC, NUDT9, SSTR1, SYN3, BTNL8, HPCA, LOC128125814, FCHO1, STN1, C2CD2, MACO1, TANC2, GPR39, FMNL3, OPN1MW3, ST3GAL1, RGCC, TPSD1, PLA2G4C, POLR1E, MAP3K13, MILR1, DYNC1I2, APOBR,
H2BC17, TNFRSF14, AMPD2, USP3, ARL4C, ZNF749, TBC1D8, IQSEC2, BICRAL, TEX11, CCKAR, RAB9A, FGF22, HAO2, CNTNAP3B, CRYBA1, ADPRM, CCR3, ANGPT2, MAP7, TAF1B, LRRTM2, MRPS18A, PLAUR, HOXB8,
CREB5, CMKLR2, SH3TC1, RAB27B, MAP1B, COQ8B, SRC, DHRS7, ADRA2C, PKM, NACAD, CST8, ZNF208, STAM2, EIF2B3, H2BC9, PELI1, ZBTB10, CDH4, SULT1C4, ABCC3, DCAF10, RB1CC1, NIBAN1, SCARF1,
PPP2R3C, BEAN1, TAPT1, ALOX15B, DGKB, TEP1, SCRT1, SREK1IP1, RTP4, NRP1, IL3, ASCC1, KCNV2, ARHGAP8, WDR47, RBM41, TCEAL4, FOXG1, NPVF, HPSE, FAM246A, STXBP5L, CACNB3, STEEP1, GNAT1,
SLCO3A1, B3GALT4, LSR, PCDHGA1, PSG11, ITGA2, POLH, AGPAT4, ULK1, PCDHGA8, KIF26B, GABRP, KCNH6, GNAT2, ZFR2, CYSLTR1, CTNND1, FLCN, FAABTP, ARMH3, PIBF1, TSPAN2, EXO5, PCDH1, MEF2B,
CRISP2, BTNL2, LGALS9C, SH2B3, FGF5, HAUS2, SLC1A5, DAPP1, ATP6V1E1, SSX1, EHD2

Decreased expression (334):
B4GAT1, TCTN1, ISOC1, PLEKHJ1, MELK, MYBL2, SUV39H1, PCNA, POLE2, CCNA2, ADI1, PKIG, POLR1A, CD320, PLK1, IDH1, NT5DC2, TOP2A, CDK1, UBE2C, PGAM4, EED, BLCAP, PARP1, TMEM109,
CEBPA, GNAS, C2CD5, ICAM3, ANKRD10, CDC20, PROS1, COG4, YTHDF1, MLEC, CCNB1, DDB2, ASF1B, CHEK2, G3BP1, BIRC5, HMGA2, SOAT2, AURKB, LRIG1, PSME1, EPB41L2, HADH, LBR, CASP7,
TM9SF3, CNDP2, ASCC3, HMGCR, PGM1, STMN1, ZDHHC6, FBXL12, THAP11, AKR7A2, HMGCS1, PSMG1, PIK3R4, LDHD, TLCD3A, PPIC, TATDN2, GINS1, DAG1, HSPB1, TFDP1, ABCB6, LSM6, PSRC1, GLOD4,
HYOU1, SERPINF1, ALDOC, NISCH, MGST2, TM9SF2, STUB1, RNASE7, HMGN1, TBC1D10C, DECR1, DHX29, SCAND1, FEN1, ITGAE, RPS4Y1, TCERG1, GTF2A2, NFKBIA, PDIA6, HMOX1, HAT1, PRCP, LAGE3, ZW10,
MCM10, HSD17B11, ACAA1, PCCB, TRIP13, C1R, FGFR4, NCAPG2, PXMP2, CDK4, PSME2, SLC5A6, DCK, TSPAN6, MRPL12, PAFAH1B3, NUP85, YKT6, SLC2A6, CDC6, ECH1, NUP107, MIS18A, IARS2, CCNB2,
IL6, FANCI, ERBB2, DERA, CDKN1B, DHRS2, SS18L2, GCSH, SNRNP25, PSMD10, NUP62, CBR1, GPC3, LSM3, C1S, KIFC1, PPP1CC, SDF2L1, PCBD1, NUP210, CHPT1, MYCBP, ZNF274, CHMP6, PEBP1,
ALDH7A1, FZD7, SDHB, NDUFC1, BLMH, KIF15, IFT52, CENPA, FUS, SLC25A10, SRSF2, IDI1, RFC3, GAA, HSPA14, CCDC47, ALG6, CRELD2, PGRMC1, TARBP1, ABAT, ORC6, KDELR2, ATP6V0E2, RPIA,
THAP12, LGALS3BP, CDC25B, PRMT1, RBM4B, MCM5, PLTP, MVD, GCH1, ISOC2, ATP7B, DPM1, TMEM97, NFS1, AAMP, ELAVL1, AFG3L2, MFAP4, ALDH1A1, IQGAP2, PARN, TRMT5, ELAC2, PPIH, PAXIP1,
CTSV, TK1, DFFB, AMDHD2, OCEL1, DPH2, ELOVL2, UBE3C, RPA3, NLRP2B, NELFCD, LSM5, QPRT, AURKA, CRYZ, ARFIP2, DDX3Y, POP5, UBP1, DNAJA3, SNX5, GAMT, ZWINT, OXSM, ELP5,
RFC4, SLC25A1, ASPM, SCD, PNISR, ERH, GPD1L, SRSF5, CCNG1, CDK2, CCDC86, SORD, DEXI, CPNE1, CALR, MAGED1, NUP43, ARF5, DHCR7, ITFG1, IFITM3, MSH2, MRPL39, NEK4, SEC13,
PDIA4, DLGAP5, MTARC1, BMP4, FDFT1, NDUFC2, PIGF, CETN3, POLD3, PPIF, MYH10, NASP, NRIP1, MAD2L1, UXT, YBX1, PM20D1, MTCH2, TM9SF4, FKBP3, LOC112694756, BBS1, C5, SLC27A5, LOC102724594,
HNRNPC, ATP5IF1, CDK2AP2, LUM, CARHSP1, PDLIM2, FUCA1, H2AX, PPP1CA, SERPINH1, UNG, ATAD2, NUP37, CCND3, LRPAP1, PHF10, RELN, GEMIN4, ELP4, RBM14-RBM4, ADISSP, DUT, UBL5, FDXR, NDRG3,
OIP5, FAM111A, FIBP, WRAP53, LARS2, PDIA3, HMGB2, GINS2, RPS5, COQ2, GLB1, GLT8D1, RMI1, HACD3, RPN2, ITGB3BP, HSPBP1, NDUFA1, GOLGA8N, MCM4, INCENP, CCNE1, KIF11, TMPO, CFI,
SPCS2, DONSON, CDKN3, NCAPH, CNNM3, HNRNPA2B1, FANCG, HDAC3, SCARB1
